3hr ethionamide
Rattus norvegicus, Enrichr library TG GATES 2020

Set type: genes differentially expressed in rat or human cells and tissues after a compound
Resource: https://toxico.nibiohn.go.jp/english/

Genes (863):
Gstm3, Mettl16, Caprin2, Exosc1, Eif2b3, Slc38a2, Clec14a, Elovl6, Uba7, Etv6, Fam89a, Pomk, Bysl, Mrm3, Slc38a9, Tmem79, Ppp1r15a, Apaf1, Krt87, Dbt, Rassf1, Mdm4, Zbtb4, Tnfrsf12a, Rapgef5,
Hjv, Thnsl1, Tyro3, Sowahb, Frk, LOC102556004, Tuba4a, Mcm7, Dcp2, Kcnh1, Apex1, Nup62, Sprtn, P2ry1, Sars1, Nufip1, Snapc3, Lrp5, Zftraf1, Timm8a1, Ctu2, Acat2, Trmt61a, Pak1, Rhob,
Kti12, Slc25a25, Dimt1, Pxmp4, Ripk3, Hinfp, Pold3, Eif2ak3, Fbxl12, Atp1b1, Chlsn, Tet3, Lima1, Rnf213, Zfyve26, Evi2b, Serinc5, Nap1l3, Cdc37l1, Lyst, Slc6a4, Gimap4, Esf1, Vav2, Timcc,
Etfbkmt, Rwdd3, Raph1, Trmt6, Afg2b, Pak1ip1, Nolc1, Mafg, Tmem51, Rbm34, Tcf7l2, Zbtb38, Atosa, Alg12, Zc3h8, Rrp12, Ttpal, Wrn, Epc1, Psat1, Pdk4, Tsc22d3, Man1b1, Bcl3, Ddx20,
Mrpl47, Mafb, Nol8, Zfhx3, Fgf21, Sh2d4a, Eri2, Smad5, Zfp287, LOC102555377, Bloc1s6, Ppargc1a, Nop58, Anks4b, Simc1, Mios, Sidt2, Cflar, LOC102554796, Orai3, Laptm4b, Bche, Srsf4, Fosl2, Serpina7,
Pabpc1l2a, Tyw1, Gadd45g, Ablim3, Casp3, Arfgap3, Clec1b, Pdlim3, Slc44a4, Selenos, Slc35a5, Med7, Lrrc28, Zbtb21, Irs2, Sall1, Tnfaip3, Mycbp2, Trmt10c, Armcx1, Txlng, Ndufaf4, Nudt4, Rab40b, Tasor2,
Ube2g2, Smarca2, Ciapin1, Cirbp, Chmp1b, Tmem268, Fam180a, Marveld1, Tor3a, Utp15, Hes1, Rgs5, Nupr1, Kat14, Lrrc47, Aen, Sesn2, Atrn, Zfp455l1, Lurap1l, Dnajb9, Ing3, Abcc4, Epha2, Zbtb35,
Rnf39, Vars2, Hsph1, Tex10, Anapc16, LOC102550606, Mfsd12, Adam15, Klf15, Ninj2, Rora, Ptgfrn, Riok2, Bag5, Ticam1, Nnmt, Insig1, Hsd17b7, Spry1, Bhlhe40, Tnfaip2, Got1, Arih1, Nipal2, Hhex,
LOC102547830, Ptprf, Ifi44l, Mex3c, Sertad3, Noct, Sft2d2, Tob2, Klrg1, Gulo, Amotl2, AMD2, Yju2b, Nob1, LOC102546992, Il6r, Gtpbp2, Pinx1, Mphosph10, Rarb, Clpx, Entpd5, Rsrp1, Mab21l3, Tppp,
Rnps1, Dcaf13, Palmd, Sdc4, Srfbp1, Imp3, H2bc21, Noc4l, Bnip3, Rtl6, Spsb4, Tyk2, LOC100912151, Kdm6b, Ddit4, Mad2l1bp, Rasgef1b, LOC100910237, Trib3, Kctd6, Sac3d1, Enc1, Smpd3, Znrd2, Tjp2,
Sds, Fip1l1, Borcs8, Atp6v1a, Hnrnpdl, Zbtb1, Agrn, Id1, Foxn3, Lrp11, Oard1, Coq10b, Frmpd4, Ddx18, Eif2b1, Syne2, Sgk1, Vsig10, Tyw2, Dus4l, Gmfb, Adamts7, Enpp1, Lpar6, Fem1a,
Fmo3, Btg1, B4galt5, Hps6, Mtss1, Pawr, Riox1, Myorg, Trib1, Sting1, Cwc22, Rfx7, Utp25, Rnf138, Usp1, Ptrh2, Ppcs, Tsc22d2, Polr1g, Shld2, Ppp1r3b, Slfn5, Pim3, Gar1, Ppara,
Dusp19, Tbc1d31, Phf21a, Gnl3, Irs1, Cdc23, Dock10, Stard4, Nup210, Pnisr, Abraxas1, Tat, Glg1, Ccn2, Lmnb1, Tle1, Ripk4, LOC102551211, Dnaaf9, Slc41a2, N4bp2l1, Mak16, Adgra3, Syncrip, LOC102547700,
Slc7a11, Rgs4, Kank2, Nr1i2, Zfp655, Agtrap, Cmya5, Tsku, Tex30, Tent5a, Tbccd1, Enpp4, Wdr74, LOC100912041, Trim36, Siah2, Fem1c, Rchy1, Pprc1, Mthfsd, Scpep1, Sirpa, Lpin1, Slc16a6, Zfp764l1,
Mlc1, LOC100911553, Jun, Gja4, Rab10, Abcb9, Baiap2l1, Zfp143, Mettl2a, Ube2b, Zfp788, Fam222a, Zfp568, Hmgcs1, Rap1gap2, Mpdz, Gpr155, Plekha1, Clec2d2l2, Brwd3, Zfp354a, Zfc3h1, Uggt1, Nol9, Jmjd6,
Riok1, Zcchc24, Pck2, Spsb1, Spring1, Mcur1, Fam53a, Slc1a4, Mbd1, Rapgef4, Chd1, Nedd9, Bet1l, Ddit3, Junb, Nr2c2ap, Zcchc10, Zfp267, Tsx, LOC102554026, Onecut2, Hmgcr, LOC100912991, Zfp189, Heatr5a,
Czib, Fbxo34, Khnyn, Pkdcc, Ndel1, Slc13a3, Tma16, Zzz3, Irgm2, Slc29a3, H2AW, Lrp1, Lamc1, Cstf1, Zbtb2, Shroom1, Palm2akap2, Osgin1, Rhpn2, Mis12, Lcp2, Tob1, Cyp26a1, Nars1, Heatr1,
C1h19orf48, Herc3, Ncald, Nceh1, Psph, Cxcl1, Stbd1, Eif1a, Rlf, Aqp7, Trmt2a, Aldh1l1, Adcy6, Cgn, Sox17, Emc1, Skida1, Asns, Foxp1, Tmem11, Gipc3, Arl4a, Nifk, Cpsf6, Pgam5,
Llph, Bloc1s4, Ppp2r1b, Pfas, Cebpb, Inppl1, Pnrc1, Srxn1, Dcaf17, Zfp622, Nrip1, Rfwd3, Otub2, Ppargc1b, Nmd3, Ddx21, Tnrc6b, Polr1e, Ercc8, Trim27, Zfx, Mcm10, Fbxo30, Wdr3, Atf3,
Zfp639, Alkbh1, Usp24, Gin1, Aimp1, Cep164, Piga, Ankrd33b, Mrps31, Fem1b, Nfatc2, Tgif1, Tmem9, C1h11orf24, Sesn1, Coa4, Polg2, Lrp2, Lmo4, Amigo3, Myc, Rps6ka3, Thbd, Rcan1, Nop56,
Lnx2, Ercc6, Pfkfb3, Pes1, Hexim1, Spata2L, Ythdf2, Whr1, LOC100912188, Rbp2, Nfya, Gramd4, Mapkapk2, Pno1, Wdr43, Sik1, Prxl2a, Rnmt, Hmox1, Igip, Fkbp5, Ier5, Rmp24, Taf1d, Hyls1,
Abca3, Armc9, Hsf2, Ppan, Helz2, Rpp38, Rrs1, Fat1, Nup153, Edem1, Ccdc149, Prdm10, RBM12B1, Pvr, Zfp612, Plekha8, Ldaf1, Lmo7, Lysmd3, Grb10, Shb, Hycc2, Ntmt1, Cxcl12, Zmynd19,
Chac1, Mphosph8, Herpud1, Acss2, Sys1, Rnf144b, Por, Lgalsl, Aff4, Igf2r, Asl, Tspan33, Mat2a, Mcl1, Ctdsp2, Nip7, Atp11a, Clk4, Mbnl2, Usp36, Gsap, Arrdc4, Rrp8, Klf3, Acsl5,
Ltv1, E2f5, Ccnd2, Rnf146, Idi1, Prcd, Cebpz, Lzic, Pcnx4, Lto1, Creld2, Cyp4b1, Cdkn1a, Luc7l1, Ankfy1, Wasl, Amigo2, Efna1, Brf2, B3gnt2, Tecpr1, Ifrd1, Fchsd2, Ift70b, Sqor,
Snx19, Tpst2, Lmcd1, Ets2, Limk2, Zfp672, Rnd3, Eef1e1, Eml4, Pus3, Ubap1, Hykk, Nacc2, Dusp1, Sub1, Tspyl4, Ier2, Sc5d, LOC102552369, Gadd45a, Otud6b, Foxo1, Ptpn3, Atrx, Mdfic,
Micall1, Polr1b, Slc25a29, Rnf6, Btg2, Crcp, Edc3, C11h21orf91, Nopchap1, Lysmd2, Nle1, Sdad1, Galnt1, U2af1, Rpf2, Ago1, Grpel2, Kin, Brms1l, Cidec, Nop14, Tp53bp2, Hectd2, Btbd3, Sde2,
IGHM, Dcaf7, Foxo3, Pank3, Xpnpep2, Zscan20, Mtmr7, Nr1h4, Prox1, Cdkn2aip, Emc6, Nadk, Hgh1, Slc35a3, Paxbp1, Rrp15, Ccdc134, Wsb1, Errfi1, Cidea, Pdcd4, Sgk3, Azin1, Plxnb2, Eif4ebp1,
Tp53inp1, Ogt, Vcpip1, Cpt1a, Dhcr7, Rsbn1, Pxylp1, Phtf1, Insig2, Cep70, Tgfb3, Mif, Mt2, Orc2, Snx25, Zfp654, Ppil4, Uspl1, Klf6, Gas5, Brix1, Atl3, Pigt, Tbx3, Lrp3,
Pptc7, Rif1, Nfe2, Slc31a1, Zfp830, Slc25a33, Nsdhl, Per1, Fxyd1, Sorl1, Id4, Krr1, Agl, Clcn6, Tceal1, Gadd45b, Ermp1, Epcam, Abhd5, Zbtb18, Utp4, Zfp330, Rnf125, Pelo, Mblac1,
LOC102546432, Plxna2, Hdac1, Tsr1, Klf11, Casp8, Map7d1, Poglut3, Gtpbp4, Ankrd44, Polr1f, Ccdc137, Zkscan1, Slc12a7, Pcsk9, Dipk1c, Dapk1, Pigu, Smn1, Vasp, Myo5b, Gmeb2, Gpsm2, Mgam, Ifit2,
Corin, Polr3a, Vps37a, Utp3, Pde4b, Cyp51, LOC100911534, Msmo1, Slc25a15, Ccdc86, Cmtm6, Proser2, Ppm1h, Ell2, Rad17, Timm9, Atoh8, Cebpd, Csnk1d, Cd47, Wipf1, Cks1b, Plk2, L3hypdh, Pdrg1,
Klf13, Paxip1, Lamtor3, Tfcp2l1, Tent4a, Gpatch4, Tp53rkb, Whamm, Slc20a1, C2cd2, Atp2b2, Zyg11b, Nfkbia, Wee1, Acer2, Abcb6, Mef2d, Il7r, Rcc2, Retreg1, Tbc1d14, Klf9, Tmcc1, Wdr75, Stk17b,
Vhl, Ppm1k, Slc9a6, Irf2bp2, Hdhd3, Zfp84, Rell1, Mfsd2a, ZNF35, Nfil3, RT1-S3, Zfand2a, Tpcn1, Cxcl10, G0s2, LOC684841, Pgcka1, Srsf5, Atf7ip, Atf4, Cd200r1l, Gdf15, Amot, Slc25a32, Ddx28,
Igfbp1, Smoc1, Mafk, Zfp467, Siah1, Heatr5b, Snrpb2, Cinp, Alg2, Inhbe, Atl2, Dipk2a, Usp2, Hivep1, Pmp22, Eif1ad, LOC102549726, Wdr12, Slc35e3, Bfar, Slc7a1, Edrf1, ZFP750, Pla2g12a, Zbtb39,
Irf2, Chd7, Ap2a2, Gtf2h1, Leng1, Irf6, Naa30, C7h19orf25, Lcmt2, Abhd13, Ncdn, Dbr1, Cfap20
